# CPC006 AGS 6H-BRD-K81473043-0.35

Organism: Homo sapiens
Source: Enrichr library LINCS L1000 Chem Pert
Set type: genes differentially expressed after treatment with a drug or compound
Resource: https://clue.io/

Up-regulated or higher (104):
- SLC11A2 (solute carrier family 11 member 2)
- SMARCD2 (SWI/SNF related BAF chromatin remodeling complex subunit D2)
- MAN2B1 (mannosidase alpha class 2B member 1)
- GAPDH (glyceraldehyde-3-phosphate dehydrogenase)
- C21orf91 (chromosome 21 open reading frame 91)
- STIMATE (STIM activating enhancer)
- ACKR4 (atypical chemokine receptor 4)
- CPD (carboxypeptidase D)
- DVL1 (dishevelled segment polarity protein 1)
- NCR3 (natural cytotoxicity triggering receptor 3)
- C5 (complement C5)
- ABHD6 (abhydrolase domain containing 6, acylglycerol lipase)
- PMEPA1 (prostate transmembrane protein, androgen induced 1)
- CCL25 (C-C motif chemokine ligand 25)
- EDA (ectodysplasin A)
- ARHGEF16 (Rho guanine nucleotide exchange factor 16)
- SRSF11 (serine and arginine rich splicing factor 11)
- MTMR7 (myotubularin related protein 7)
- CREBBP (CREB binding lysine acetyltransferase)
- C2CD5 (C2 calcium dependent domain containing 5)
- CRTAP (cartilage associated protein)
- PPFIBP2 (PPFIB scaffold protein 2)
- XPO7 (exportin 7)
- FBXO21 (F-box protein 21)
- ATP6V0E1 (ATPase H+ transporting V0 subunit e1)
- ERG28 (ergosterol biosynthesis 28 homolog)
- DMWD (DM1 locus, WD repeat containing)
- BCL2 (BCL2 apoptosis regulator)
- TALDO1 (transaldolase 1)
- COQ8A (coenzyme Q8A)
- KRT31 (keratin 31)
- ZNF83 (zinc finger protein 83)
- CYP51A1 (cytochrome P450 family 51 subfamily A member 1)
- SMG7-AS1 (SMG7 antisense RNA 1)
- GRK6 (G protein-coupled receptor kinase 6)
- CEP76 (centrosomal protein 76)
- PAX8 (paired box 8)
- APBA1 (amyloid beta precursor protein binding family A member 1)
- PDE4DIP (phosphodiesterase 4D interacting protein)
- PRDX3 (peroxiredoxin 3)
- SRCAP (Snf2 related CREBBP activator protein)
- COL11A2 (collagen type XI alpha 2 chain)
- TBC1D1 (TBC1 domain family member 1)
- TBC1D31 (TBC1 domain family member 31)
- CACNA1G (calcium voltage-gated channel subunit alpha1 G)
- AKAP8L (A-kinase anchoring protein 8 like)
- ABR (ABR activator of RhoGEF and GTPase)
- TANC2 (tetratricopeptide repeat, ankyrin repeat and coiled-coil containing 2)
- HAVCR1 (hepatitis A virus cellular receptor 1)
- DCTN2 (dynactin subunit 2)
- ARIH1 (ariadne RBR E3 ubiquitin protein ligase 1)
- NREP (neuronal regeneration related protein)
- DTNA (dystrobrevin alpha)
- ZNF821 (zinc finger protein 821)
- DRD2 (dopamine receptor D2)
- CENPN (centromere protein N)
- COL4A3 (collagen type IV alpha 3 chain)
- ITGA2 (integrin subunit alpha 2)
- PHGDH (phosphoglycerate dehydrogenase)
- CEP164 (centrosomal protein 164)
- EPOR (erythropoietin receptor)
- POLG2 (DNA polymerase gamma 2, accessory subunit)
- ARHGAP28 (Rho GTPase activating protein 28)
- CLCNKB (chloride voltage-gated channel Kb)
- FTSJ1 (FtsJ RNA 2'-O-methyltransferase 1)
- MELK (maternal embryonic leucine zipper kinase)
- PLCE1 (phospholipase C epsilon 1)
- PIGF (phosphatidylinositol glycan anchor biosynthesis class F)
- MRM1 (mitochondrial rRNA methyltransferase 1)
- ATP6V0A2 (ATPase H+ transporting V0 subunit a2)
- BTD (biotinidase)
- MAP2K2 (mitogen-activated protein kinase kinase 2)
- MEIS3P1 (Meis homeobox 3 pseudogene 1)
- CA12 (carbonic anhydrase 12)
- SFN (stratifin)
- PPIA (peptidylprolyl isomerase A)
- UBR7 (ubiquitin protein ligase E3 component n-recognin 7)
- CPN2 (carboxypeptidase N subunit 2)
- PGRMC1 (progesterone receptor membrane component 1)
- PBX1 (PBX homeobox 1)
- COPS8 (COP9 signalosome subunit 8)
- C1orf35 (chromosome 1 open reading frame 35)
- ASRGL1 (asparaginase and isoaspartyl peptidase 1)
- NBR1 (NBR1 autophagy cargo receptor)
- PWP1 (PWP1 homolog, endonuclein)
- CCL2 (C-C motif chemokine ligand 2)
- HNRNPA3 (heterogeneous nuclear ribonucleoprotein A3)
- DUS1L (dihydrouridine synthase 1 like)
- DICER1 (dicer 1, ribonuclease III)
- DBI (diazepam binding inhibitor, acyl-CoA binding protein)
- UBE3B (ubiquitin protein ligase E3B)
- SLC14A2 (solute carrier family 14 member 2)
- BMP10 (bone morphogenetic protein 10)
- HSPH1 (heat shock protein family H (Hsp110) member 1)
- ATG4B (autophagy related 4B cysteine peptidase)
- ZNF586 (zinc finger protein 586)
- CPSF4 (cleavage and polyadenylation specific factor 4)
- HSP90B1 (heat shock protein 90 beta family member 1)
- RTN3 (reticulon 3)
- BSPRY (B-box and SPRY domain containing)
- CBLL1 (Cbl proto-oncogene like 1)
- AKAP13 (A-kinase anchoring protein 13)
- JUN (Jun proto-oncogene, AP-1 transcription factor subunit)
- INF2 (inverted formin 2)

Down-regulated or lower (102):
- ABHD2 (abhydrolase domain containing 2, acylglycerol lipase)
- ADAR (adenosine deaminase RNA specific)
- ADCY2 (adenylate cyclase 2)
- ADM (adrenomedullin)
- ADRA1A (adrenoceptor alpha 1A)
- AHNAK (AHNAK nucleoprotein)
- AHSA1 (activator of HSP90 ATPase activity 1)
- AKR1C1 (aldo-keto reductase family 1 member C1)
- AKT3 (AKT serine/threonine kinase 3)
- ALDH9A1 (aldehyde dehydrogenase 9 family member A1)
- ALOX5AP (arachidonate 5-lipoxygenase activating protein)
- AMDHD2 (amidohydrolase domain containing 2)
- AMPH (amphiphysin)
- AP3S2 (adaptor related protein complex 3 subunit sigma 2)
- API5 (apoptosis inhibitor 5)
- ARHGAP15 (Rho GTPase activating protein 15)
- ARID1A (AT-rich interaction domain 1A)
- ARID5B (AT-rich interaction domain 5B)
- ARMH3 (armadillo like helical domain containing 3)
- ASAP3 (ArfGAP with SH3 domain, ankyrin repeat and PH domain 3)
- ATP2B1 (ATPase plasma membrane Ca2+ transporting 1)
- ATP2C2 (ATPase secretory pathway Ca2+ transporting 2)
- ATXN1 (ataxin 1)
- BABAM2 (BRISC and BRCA1 A complex member 2)
- BAHCC1 (BAH domain and coiled-coil containing 1)
- BBS4 (Bardet-Biedl syndrome 4)
- BBX (BBX high mobility group box domain containing)
- BCLAF1 (BCL2 associated transcription factor 1)
- BHMT2 (betaine--homocysteine S-methyltransferase 2)
- BICD2 (BICD cargo adaptor 2)
- BMP3 (bone morphogenetic protein 3)
- BNC2 (basonuclin zinc finger protein 2)
- BRD4 (bromodomain containing 4)
- C10orf95 (chromosome 10 open reading frame 95)
- CACNA1I (calcium voltage-gated channel subunit alpha1 I)
- CACNB2 (calcium voltage-gated channel auxiliary subunit beta 2)
- CACNG4 (calcium voltage-gated channel auxiliary subunit gamma 4)
- CASP10 (caspase 10)
- CAV1 (caveolin 1)
- CBX8 (chromobox 8)
- CCDC15 (coiled-coil domain containing 15)
- CCL5 (C-C motif chemokine ligand 5)
- CCR9 (C-C motif chemokine receptor 9)
- CD3E (CD3 epsilon subunit of T-cell receptor complex)
- CD8B (CD8 subunit beta)
- CDC42BPA (CDC42 binding protein kinase alpha)
- CDH17 (cadherin 17)
- CENPS (centromere protein S)
- CHRNG (cholinergic receptor nicotinic gamma subunit)
- CIAO3 (cytosolic iron-sulfur assembly component 3)
- CIB2 (calcium and integrin binding family member 2)
- CMAS (cytidine monophosphate N-acetylneuraminic acid synthetase)
- CSTF1 (cleavage stimulation factor subunit 1)
- DDX17 (DEAD-box helicase 17)
- DDX27 (DEAD-box helicase 27)
- DICER1 (dicer 1, ribonuclease III)
- DOCK2 (dedicator of cytokinesis 2)
- DTNB (dystrobrevin beta)
- ESS2 (ess-2 spliceosome associated protein)
- FAM135A (family with sequence similarity 135 member A)
- FAM13A (family with sequence similarity 13 member A)
- GABBR1 (gamma-aminobutyric acid type B receptor subunit 1)
- GATA3 (GATA binding protein 3)
- GJD2 (gap junction protein delta 2)
- GNA15 (G protein subunit alpha 15)
- GNAI3 (G protein subunit alpha i3)
- GPX2 (glutathione peroxidase 2)
- GTF2E2 (general transcription factor IIE subunit 2)
- H4C4 (H4 clustered histone 4)
- HCN2 (hyperpolarization activated cyclic nucleotide gated potassium and sodium channel 2)
- HEBP1 (heme binding protein 1)
- HEMK1 (HemK methyltransferase 1, mitochondrial release factors N(5)-glutamine)
- ICAM3 (intercellular adhesion molecule 3)
- IL27RA (interleukin 27 receptor subunit alpha)
- IPO7 (importin 7)
- IQSEC3 (IQ motif and Sec7 domain ArfGEF 3)
- ITGA7 (integrin subunit alpha 7)
- ITGB3 (integrin subunit beta 3)
- KAT6B (lysine acetyltransferase 6B)
- KPNA2 (karyopherin subunit alpha 2)
- LHX2 (LIM homeobox 2)
- LINC00312 (long independently transcribed non-coding RNA 312)
- LINC00574 (long independently transcribed non-coding RNA 574)
- MTCL1 (microtubule crosslinking factor 1)
- NALF2 (NALCN channel auxiliary factor 2)
- NMT1 (N-myristoyltransferase 1)
- NOSIP (nitric oxide synthase interacting protein)
- NPR2 (natriuretic peptide receptor 2)
- NPRL2 (NPR2 like, GATOR1 complex subunit)
- NR3C1 (nuclear receptor subfamily 3 group C member 1)
- NR3C2 (nuclear receptor subfamily 3 group C member 2)
- NRF1 (nuclear respiratory factor 1)
- PIK3C2B (phosphatidylinositol-4-phosphate 3-kinase catalytic subunit type 2 beta)
- PLEKHH3 (pleckstrin homology, MyTH4 and FERM domain containing H3)
- PMS2P3 (PMS1 homolog 2, mismatch repair system component pseudogene 3)
- PRKACA (protein kinase cAMP-activated catalytic subunit alpha)
- RAB11FIP2 (RAB11 family interacting protein 2)
- RBM23 (RNA binding motif protein 23)
- SMNDC1 (survival motor neuron domain containing 1)
- TBPL1 (TATA-box binding protein like 1)
- TCERG1 (transcription elongation regulator 1)
- TIMCC (TIM double twin CX3C motif chaperone)
